Organism: Homo sapiens
Source: Enrichr library L1000 Kinase and GPCR Perturbations
Set type: genes differentially expressed after knockdown, knockout, mutation or overexpression of the named gene
Resource: https://clue.io/

Up-regulated or higher (300):
TBC1D17, NAG18, DRD2, CACTIN, MZF1, NOTCH1, ALOX15, PLEKHG3, ICOS, GPR52, AKAP5, H3C1, HCG9, HINFP, WRN, PRKN, CEACAM4, ABHD18, GABRR1, EDA, SPAG11A, CDK20, HACL2, PAPPA2, GOLGA1,
SPTBN5, TBX1, RABGGTB, PRO2964, CHAT, PRDM16, GP9, SH3BP2, PPIAL4A, TNR, CAMP, CYRIB, GREB1L, ABCC8, ETV2, IFNGR1, TTBK2, DRC4, RBMXL2, NEUROG3, LIN37, NSDHL, CNNM2, LPAR2, CMTR1,
KLF17P1, DLGAP1, SPACA9, IL3RA, ZFHX4, URB1, WNT2B, SIGLEC7, GPR157, RPL18, DOP1A, OR1A2, FZD9, CHRNA4, INPP5B, NOS1, MVK, DHX34, ANKMY1, CFAP74, MTNR1A, POU5F1P4, BTNL3, GJA5, ELAC2,
ZNF79, CACNA1B, PLCB2, RPS28, PAX7, CHRNE, ACKR2, LOC441601, KCNH4, SOCS7, LILRP2, CEP104, ADGRG3, PLA2G2E, TACR1, GPR50, SH2D3C, APOL3, CAPN10, GPR3, COQ8B, ORC4, MUSK, SUPT7L, BRS3,
KANSL2, BIRC3, OR6A2, RPL15, NR2F6, LOC100507424, FAM215A, ANKRD55, LOC100507164, ASCL3, RCVRN, CYP2J2, LATS1, DYM, CYP2A7P1, MC3R, GH2, LOC100287590, TBC1D2B, RPS17, ICE1, PLIN2, GAS8-AS1, ABCG1, ZFR2,
ASMTL-AS1, ZNF862, POU3F3, TMEM120B, ARHGAP4, LOC100131510, TWIST1, HCN4, NR5A1, FTSJ3, OR7C1, ABCB11, ZIM2, PCDH11X, GNB1L, IFNA2, GFOD3P, MAPK8IP1, DCHS2, PIWIL2, TSNAXIP1, FBXL18, PLA2G2F, CEP164, HAND1,
NOVA2, DHODH, THTPA, HHIPL2, VPS45, HSD3B1, SLC5A5, NPY2R, N4BP1, UBR2, STOML2, L3MBTL1, MAU2, LPIN1, SAG, GML, MOCS3, DNM2, OXT, CNR2, SLC35E1, ST8SIA3, FAIM2, OSBPL7, ST8SIA5,
IDUA, NEU3, TMEM94, ZZEF1, CROCC, AGAP2, PLA2G6, MASP2, SIGLEC5, THRA, PCDHA3, KCNC3, PAPOLA, KIR2DS4, KIR3DX1, SNRNP70, PGLYRP4, CLEC4A, MED31, SLC15A3, MAP3K10, EPB41L5, CNTNAP3B, AOAH, MRPS15,
TTLL1, SHBG, BZW2, OR2H1, SLC7A4, SIRT3, STATH, LY6G6E, IGFBP3, ART4, AHDC1, ATF3, IFNA21, RING1, GPR45, NBPF10, RFX1, CASS4, AVPR1A, CLN8, BBS4, SEMA6A, SP2, HLA-A, PSG11,
PANK4, ICOSLG, DRD3, CDK3, AFF2, OR1F2P, YPEL1, HOXB8, ZNF614, EFR3B, FBXO2, FAM224A, IL22RA1, FBXW4P1, ANAPC2, ZNF208, EPS15L1, DPH5, FOXN3, HMHB1, P2RX6, COL19A1, MIP, FAM106A, SARDH,
CRTC1, SOCS1, ZNF749, DCHS1, KLHL35, OR2S2, NEK11, VENTXP1, SLC1A3, SETBP1, ARB2A, KLF15, ERN1, CEACAM3, C1orf159, PCDHGA9, CBX2, HLA-DOA, ADAM22, ZNF135, HESX1, NDOR1, POLR1B, CDON, CIITA,
SHOX2, ARNT2, ERICH1, RGS11, SCAPER, FSTL4, OMP, DMRT1, DYNC1LI2, SLC9A3, MC2R, AGRP, EMX1, TECTA, CCDC30, WSCD2, ELOVL5, OR1D2, GTPBP1, PEX5, SIN3B, F9, OR3A3, CPOX, KCNMB2

Down-regulated or lower (300):
PPP1CB, KRTAP4-7, PKP3, XYLB, PIGQ, CRYGC, LOC100294145, ATP6V0D1, RAE1, SMG8, CDK13, MRPL48, CABP5, TJP1, RAD54L2, TBC1D10B, CACNA1S, NSUN7, KDM3B, ZNF355P, AATF, AKAP7, FEZ2, HTR2A, RPLP1,
SEC23IP, RNH1, CAND1, TMEM238L, HCFC1, TGFBR1, KIF1C, ADGRV1, TRGV5, ABRAXAS2, PPP6R3, NF1, CLASP2, CELSR2, TRIM17, NGRN, IL11, H3-3B, RBMY2FP, FAM66D, H4C13, VEGFB, HNRNPU, AOC3, WDR77,
TMEM242, DNAJC8, TOM1, CSTF1, LSM3, WASF1, PPP2R2D, SNRPC, ATF7IP, STMN1, NUFIP1, PLCH1, ZMYM5, SPAG7, SLC25A40, ITGA9, C14ORF56, CCDC85B, CLTC, LOC100505960, CEMP1, HSPA8, RAP1B, ARHGEF11, RPS24,
LRRTM4, WDR55, NIF3L1, RANBP1, ARMC7, GHR, H2BC11, UGGT1, ORC5, TPPP, TBL3, RPL21, WNT8B, IGF1, LIMK1, HABP4, DAZAP2, TACC3, TNS4, ARL4D, PICALM, DYNC1I2, DEPDC1, GIPR, SPO11,
LRRC8E, OTUD7B, GPATCH4, PCYT1A, USP49, FBXL2, PRKAG1, OR7E36P, NIN, ACVR1, S100A4, TBC1D29P, ZBTB14, ZNF234, PIGP, STAG1, SCAND1, VAX2, FIRRM, C13ORF41, GJB1, SMIM2, IGHV5-78, APAF1, ARK2N,
PGGT1B, CYP2U1, EXOC6B, STAMBPL1, ZMYM4, RPS27A, CAMKK2, PRKAA2, C6orf120, CENPO, TUBA1A, SSTR5, MYEF2, SH3TC2, NCAPG2, RNF8, TXNL4A, FBXO24, COIL, FAM13C, GTF2A1, PPP1R3A, CIAPIN1, NUBP2, MTCH2,
ATXN7L1, NPAS1, CEP112, SMARCC1, PRKRA, ZXDB, PYGO1, PBRM1, ABI2, LOC100131532, ZNF205-AS1, PROSER1, ZBTB7B, ROM1, TPI1, TYMS, PEX13, ADGB, MED4, OSGIN2, BUB1, PAK2, SLC6A5, VPS33B, TIAM2,
ACOT13, CDK18, CSTPP1, DEXI, KPNA1, DUS4L, TRAPPC4, ACTR2, TYRO3, PRO2012, GFER, VARS1, SPN, RIPPLY3, VAPB, SRBD1, FSHR, PTGER2, TNK1, RAD21L1, TPM2, TMA7, SYCP2, SNX1, MKLN1,
SENP3, RBM4, MBD2, RPS27, PTPRJ, HOXD3, SNRNP27, ENGASE, FBXL5, NDUFAF3, MROH9, HOXB3, CCT8, VRK1, FNDC8, CDY1, TPGS2, ZNF613, CCT5, COL16A1, RINT1, LDLR, LOC1720, MC1R, PHB2,
ALS2CL, AVEN, DPP8, SNAPC3, FLII, DHX8, RPL27, TIPIN, RCAN3, PCF11, CHRNA6, KRT37, CCDC33, GPD2, TCF3, USP39, MAPKAP1, GSK3A, FEM1B, PTPN18, RPLP0, PDC, RBM17, BCKDHB, ATP6V1H,
BAZ2B, DERL2, CNTNAP2, SMYD5, HOXD9, CDKN2B, PCDHGB6, SLC18A3, UBE2E3, TMPO, SMAD9, HMGN1, GLP2R, GDF15, EXOSC2, CDH20, PHF20, PCMT1, PSD, NAA16, GFPT1, HIBCH, DNAJC9, CCDC144A, PSMG1,
RTN4, RPS15A, MBD3, CCT8L2, MED8, RPL23A, LINC00837, B4GALT2, RPS23, RPL7A, PPDPF, COX11, GCFC2, CBX8, MTNAP1, GLRA1, EXTL1, SUPT20H, USP53, NOS2, BRCA2, SOCS3, CCNT2, ANTXR1, ENTPD2

Set: MAP2K4 knockdown 96h HEPG2
